Organism: Homo sapiens
Source: Harmonizome dataset Tahoe Therapeutics Tahoe 100M Perturbation Atlas
Set type: drug perturbation
Association: gene-drug perturbation associations by differential expression of gene following drug perturbation
Measurement: gene expression by RNA-seq

Increased expression (100):
- PDE4D (phosphodiesterase 4D)
- HDAC9 (histone deacetylase 9)
- SOX6 (SRY-box transcription factor 6)
- BMP2K (BMP2 inducible kinase)
- PDGFC (platelet derived growth factor C)
- PDE4B (phosphodiesterase 4B)
- ADAM10 (ADAM metallopeptidase domain 10)
- ZNF608 (zinc finger protein 608)
- EEF2 (eukaryotic translation elongation factor 2)
- ECT2 (epithelial cell transforming 2)
- TJP1 (tight junction protein 1)
- PRELID2 (PRELI domain containing 2)
- SSBP2 (single stranded DNA binding protein 2)
- CITED2 (Cbp/p300 interacting transactivator with ED-rich tail 2)
- ZEB1 (zinc finger E-box binding homeobox 1)
- TXNRD1 (thioredoxin reductase 1)
- NFAT5 (nuclear factor of activated T cells 5)
- PCBP2 (poly(rC) binding protein 2)
- EEF1A1 (eukaryotic translation elongation factor 1 alpha 1)
- GLI2 (GLI family zinc finger 2)
- LPP (LIM domain containing preferred translocation partner in lipoma)
- DPYD (dihydropyrimidine dehydrogenase)
- TGFBR3 (transforming growth factor beta receptor 3)
- UBR5 (ubiquitin protein ligase E3 component n-recognin 5)
- GLS2 (glutaminase 2)
- CRIM1 (cysteine rich transmembrane BMP regulator 1)
- MYO5C (myosin VC)
- MACROD2 (mono-ADP ribosylhydrolase 2)
- VCL (vinculin)
- SPTAN1 (spectrin alpha, non-erythrocytic 1)
- EZR (ezrin)
- GLI3 (GLI family zinc finger 3)
- PPP2R2A (protein phosphatase 2 regulatory subunit Balpha)
- CDC73 (cell division cycle 73)
- PLK2 (polo like kinase 2)
- SPATS2L (spermatogenesis associated serine rich 2 like)
- FAT1 (FAT atypical cadherin 1)
- MYCBP2 (MYC binding protein 2)
- HSPA8 (heat shock protein family A (Hsp70) member 8)
- NCKAP1 (NCK associated protein 1)
- TMEM65 (transmembrane protein 65)
- DSCAM (DS cell adhesion molecule)
- ZBTB20 (zinc finger and BTB domain containing 20)
- VPS13B (vacuolar protein sorting 13 homolog B)
- MINDY2 (MINDY lysine 48 deubiquitinase 2)
- NUP58 (nucleoporin 58)
- TEAD1 (TEA domain transcription factor 1)
- DYRK1A (dual specificity tyrosine phosphorylation regulated kinase 1A)
- ZBTB38 (zinc finger and BTB domain containing 38)
- APP (amyloid beta precursor protein)
- SYNE2 (spectrin repeat containing nuclear envelope protein 2)
- ZNF292 (zinc finger protein 292)
- ZMYM2 (zinc finger MYM-type containing 2)
- IARS1 (isoleucyl-tRNA synthetase 1)
- PPP1R15A (protein phosphatase 1 regulatory subunit 15A)
- USP34 (ubiquitin specific peptidase 34)
- GCNT1 (glucosaminyl (N-acetyl) transferase 1)
- QKI (QKI, KH domain containing RNA binding)
- CCNL1 (cyclin L1)
- ITCH (itchy E3 ubiquitin protein ligase)
- ARID1A (AT-rich interaction domain 1A)
- FBLN2 (fibulin 2)
- USP24 (ubiquitin specific peptidase 24)
- MBD5 (methyl-CpG binding domain protein 5)
- LOC112694756 (uncharaterized LOC112694756)
- PDIA3 (protein disulfide isomerase family A member 3)
- SEPTIN11 (septin 11)
- NPAS2 (neuronal PAS domain protein 2)
- TSC22D1 (TSC22 domain family member 1)
- PPP3CA (protein phosphatase 3 catalytic subunit alpha)
- PCGF5 (polycomb group ring finger 5)
- TNRC6B (trinucleotide repeat containing adaptor 6B)
- ADAM9 (ADAM metallopeptidase domain 9)
- EPC2 (enhancer of polycomb 2)
- GOLGA4 (golgin A4)
- BRWD1 (bromodomain and WD repeat domain containing 1)
- MAP3K14 (mitogen-activated protein kinase kinase kinase 14)
- NAB1 (NGFI-A binding protein 1)
- PTPN14 (protein tyrosine phosphatase non-receptor type 14)
- CNOT1 (CCR4-NOT transcription complex subunit 1)
- MEF2A (myocyte enhancer factor 2A)
- HELZ (helicase with zinc finger)
- AHNAK (AHNAK nucleoprotein)
- DDAH1 (dimethylarginine dimethylaminohydrolase 1)
- HIVEP2 (HIVEP zinc finger 2)
- SGMS2 (sphingomyelin synthase 2)
- FNIP1 (folliculin interacting protein 1)
- EIF3H (eukaryotic translation initiation factor 3 subunit H)
- CREB5 (cAMP responsive element binding protein 5)
- USP14 (ubiquitin specific peptidase 14)
- TRAK1 (trafficking kinesin protein 1)
- ATP6V1H (ATPase H+ transporting V1 subunit H)
- TCF7L2 (transcription factor 7 like 2)
- TBC1D5 (TBC1 domain family member 5)
- USP25 (ubiquitin specific peptidase 25)
- PMM2 (phosphomannomutase 2)
- IP6K2 (inositol hexakisphosphate kinase 2)
- ANKRD36B (ankyrin repeat domain 36B)
- KDM4C (lysine demethylase 4C)
- ASCC3 (activating signal cointegrator 1 complex subunit 3)

Decreased expression (100):
- PTMA (prothymosin alpha)
- GAPDH (glyceraldehyde-3-phosphate dehydrogenase)
- TPT1 (tumor protein, translationally-controlled 1)
- RPS6 (ribosomal protein S6)
- RPL35A (ribosomal protein L35a)
- RPS8 (ribosomal protein S8)
- RPLP1 (ribosomal protein lateral stalk subunit P1)
- RPL34 (ribosomal protein L34)
- RPL31 (ribosomal protein L31)
- RPS13 (ribosomal protein S13)
- RPL26 (ribosomal protein L26)
- RPS23 (ribosomal protein S23)
- RPL37A (ribosomal protein L37a)
- ACTG1 (actin gamma 1)
- RPS25 (ribosomal protein S25)
- RPL19 (ribosomal protein L19)
- RPS3 (ribosomal protein S3)
- RPS27A (ribosomal protein S27a)
- RPS19 (ribosomal protein S19)
- RPLP2 (ribosomal protein lateral stalk subunit P2)
- RPL9 (ribosomal protein L9)
- EIF1 (eukaryotic translation initiation factor 1)
- RPL23 (ribosomal protein L23)
- RPS24 (ribosomal protein S24)
- RPS29 (ribosomal protein S29)
- RPL11 (ribosomal protein L11)
- HSP90B1 (heat shock protein 90 beta family member 1)
- S100A6 (S100 calcium binding protein A6)
- NAP1L1 (nucleosome assembly protein 1 like 1)
- CALM2 (calmodulin 2)
- S100A9 (S100 calcium binding protein A9)
- RPS12 (ribosomal protein S12)
- HSPB1 (heat shock protein family B (small) member 1)
- RPL12 (ribosomal protein L12)
- RPL36 (ribosomal protein L36)
- RPS21 (ribosomal protein S21)
- WSB1 (WD repeat and SOCS box containing 1)
- ENO2 (enolase 2)
- RPL38 (ribosomal protein L38)
- HSPA5 (heat shock protein family A (Hsp70) member 5)
- MYL12B (myosin light chain 12B)
- RPL13A (ribosomal protein L13a)
- RPL8 (ribosomal protein L8)
- KPNB1 (karyopherin subunit beta 1)
- S100A10 (S100 calcium binding protein A10)
- RPL7A (ribosomal protein L7a)
- YWHAB (tyrosine 3-monooxygenase/tryptophan 5-monooxygenase activation protein beta)
- RPL30 (ribosomal protein L30)
- FTL (ferritin light chain)
- SCD (stearoyl-CoA desaturase)
- RPLP0 (ribosomal protein lateral stalk subunit P0)
- RPS27 (ribosomal protein S27)
- RPL27A (ribosomal protein L27a)
- RPL5 (ribosomal protein L5)
- H3-3B (H3.3 histone B)
- UQCRB (ubiquinol-cytochrome c reductase binding protein)
- RPL10A (ribosomal protein L10a)
- RPS16 (ribosomal protein S16)
- PSMA7 (proteasome 20S subunit alpha 7)
- RPL28 (ribosomal protein L28)
- RPS5 (ribosomal protein S5)
- RPL32 (ribosomal protein L32)
- TUBB4B (tubulin beta 4B class IVb)
- RPL37 (ribosomal protein L37)
- RPS28 (ribosomal protein S28)
- RPL35 (ribosomal protein L35)
- HLA-B (major histocompatibility complex, class I, B)
- FAM162A (family with sequence similarity 162 member A)
- RPL36A (ribosomal protein L36a)
- RPL15 (ribosomal protein L15)
- RPS17 (ribosomal protein S17)
- RPS15 (ribosomal protein S15)
- ZMYND8 (zinc finger MYND-type containing 8)
- CPED1 (cadherin like and PC-esterase domain containing 1)
- RACK1 (receptor for activated C kinase 1)
- RPS14 (ribosomal protein S14)
- TM4SF1 (transmembrane 4 L six family member 1)
- CCND1 (cyclin D1)
- HSP90AA1 (heat shock protein 90 alpha family class A member 1)
- COX4I1 (cytochrome c oxidase subunit 4I1)
- HNRNPH1 (heterogeneous nuclear ribonucleoprotein H1)
- HMGB1 (high mobility group box 1)
- RPL7 (ribosomal protein L7)
- NOP56 (NOP56 ribonucleoprotein)
- MYL12A (myosin light chain 12A)
- PSD3 (pleckstrin and Sec7 domain containing 3)
- B2M (beta-2-microglobulin)
- IFITM3 (interferon induced transmembrane protein 3)
- S100A4 (S100 calcium binding protein A4)
- DDX18 (DEAD-box helicase 18)
- ASPH (aspartate beta-hydroxylase)
- RPS11 (ribosomal protein S11)
- KHDRBS1 (KH RNA binding domain containing, signal transduction associated 1)
- PRDX2 (peroxiredoxin 2)
- EEF1D (eukaryotic translation elongation factor 1 delta)
- PRDX1 (peroxiredoxin 1)
- FNDC3B (fibronectin type III domain containing 3B)
- GPRC5A (G protein-coupled receptor class C group 5 member A)
- EMP3 (epithelial membrane protein 3 (MAM blood group))
- TAF15 (TATA-box binding protein associated factor 15)

Set: Ixazomib_SNU-1
Ixazomib perturbation in SNU-1 cell line (Tahoe Therapeutics)
